Organism: Homo sapiens
Source: Enrichr library LINCS L1000 Chem Pert
Set type: genes differentially expressed after treatment with a drug or compound
Resource: https://clue.io/

Up-regulated or higher (51):
- AAK1 (AP2 associated kinase 1)
- ADAM10 (ADAM metallopeptidase domain 10)
- AFM (afamin)
- AKR1C1 (aldo-keto reductase family 1 member C1)
- AP3S2 (adaptor related protein complex 3 subunit sigma 2)
- ARID1A (AT-rich interaction domain 1A)
- ATF4 (activating transcription factor 4)
- ATF7IP (activating transcription factor 7 interacting protein)
- ATP6V0E2 (ATPase H+ transporting V0 subunit e2)
- BUB1 (BUB1 mitotic checkpoint serine/threonine kinase)
- C5 (complement C5)
- CASP10 (caspase 10)
- CCR9 (C-C motif chemokine receptor 9)
- CD320 (CD320 molecule)
- CD47 (CD47 molecule)
- CD80 (CD80 molecule)
- CDC42 (cell division cycle 42)
- CDC45 (cell division cycle 45)
- CDKN1C (cyclin dependent kinase inhibitor 1C)
- CIB2 (calcium and integrin binding family member 2)
- COCH (cochlin)
- COL18A1 (collagen type XVIII alpha 1 chain)
- COPZ2 (coat protein complex I subunit zeta 2)
- CORO1A (coronin 1A)
- CPS1 (carbamoyl-phosphate synthase 1)
- CPS1-IT1 (CPS1 intronic transcript 1)
- DHRS12 (dehydrogenase/reductase 12)
- DNTTIP2 (deoxynucleotidyltransferase terminal interacting protein 2)
- DYNLT3 (dynein light chain Tctex-type 3)
- EIF4B (eukaryotic translation initiation factor 4B)
- EVA1B (eva-1 homolog B)
- FHL2 (four and a half LIM domains 2)
- GPATCH8 (G-patch domain containing 8)
- GRM4 (glutamate metabotropic receptor 4)
- HNRNPH2 (heterogeneous nuclear ribonucleoprotein H2)
- HOXA10 (homeobox A10)
- IGHM (immunoglobulin heavy constant mu)
- MYBL2 (MYB proto-oncogene like 2)
- NOSIP (nitric oxide synthase interacting protein)
- NTRK2 (neurotrophic receptor tyrosine kinase 2)
- PCLAF (PCNA clamp associated factor)
- PGRMC1 (progesterone receptor membrane component 1)
- POU3F2 (POU class 3 homeobox 2)
- PRKAR1B (protein kinase cAMP-dependent type I regulatory subunit beta)
- RRAGA (Ras related GTP binding A)
- SEC61A2 (SEC61 translocon subunit alpha 2)
- SNTB2 (syntrophin beta 2)
- STX1A (syntaxin 1A)
- TERF2IP (TERF2 interacting protein)
- TJP1 (tight junction protein 1)
- ZNF586 (zinc finger protein 586)

Down-regulated or lower (39):
HUS1, IPO9, INF2, MARS1, COPS7B, KIF18B, DDX31, ADCY9, PTPRC, SFRP1, ANXA2P2, SLC27A3, DCAF11, ACAA2, NR4A3, ZNF821, DBP, ARHGEF18, PKLR, MLEC, CMAS, ADAM17, NR3C1, PREPL, ZNF83,
CARD10, IL16, ASB4, HTR2C, ADRA1A, ITM2B, PRKCI, COPZ1, CHMP2B, KBTBD2, MSH6, NR0B2, API5, LMX1B

Gene set: CPC015 A549 24H-mitotane-10.0
